CPC006 SNGM 6H-r406-10.0
Homo sapiens, Enrichr library LINCS L1000 Chem Pert

Set type: genes differentially expressed after treatment with a drug or compound
Resource: https://clue.io/

Up-regulated or higher (65):
- ABCC6 (ATP binding cassette subfamily C member 6)
- ABR (ABR activator of RhoGEF and GTPase)
- ADCY9 (adenylate cyclase 9)
- ALDH9A1 (aldehyde dehydrogenase 9 family member A1)
- ALDOA (aldolase, fructose-bisphosphate A)
- ANXA2P2 (annexin A2 pseudogene 2)
- APOA1 (apolipoprotein A1)
- ARHGAP12 (Rho GTPase activating protein 12)
- ARHGAP15 (Rho GTPase activating protein 15)
- ARID4B (AT-rich interaction domain 4B)
- ATP6V1C1 (ATPase H+ transporting V1 subunit C1)
- ATP8B2 (ATPase phospholipid transporting 8B2)
- ATXN1 (ataxin 1)
- BEX4 (brain expressed X-linked 4)
- BRD3OS (BRD3 opposite strand)
- BTBD2 (BTB domain containing 2)
- CASP1 (caspase 1)
- CAST (calpastatin)
- CCDC25 (coiled-coil domain containing 25)
- CCHCR1 (coiled-coil alpha-helical rod protein 1)
- CD33 (CD33 molecule)
- CETN1 (centrin 1)
- CGA (glycoprotein hormones, alpha polypeptide)
- CLEC1B (C-type lectin domain family 1 member B)
- CLEC2B (C-type lectin domain family 2 member B)
- CTDP1 (CTD phosphatase 1)
- CYLD (CYLD lysine 63 deubiquitinase)
- CYP2E1 (cytochrome P450 family 2 subfamily E member 1)
- DNAH6 (dynein axonemal heavy chain 6)
- DSP (desmoplakin)
- DTL (denticleless E3 ubiquitin protein ligase adapter)
- EDA (ectodysplasin A)
- ELK4 (ETS transcription factor ELK4)
- EPM2A (EPM2A glucan phosphatase, laforin)
- FBXO24 (F-box protein 24)
- FZD2 (frizzled class receptor 2)
- FZD9 (frizzled class receptor 9)
- GABBR2 (gamma-aminobutyric acid type B receptor subunit 2)
- GLRX (glutaredoxin)
- GPER1 (G protein-coupled estrogen receptor 1)
- GPLD1 (glycosylphosphatidylinositol specific phospholipase D1)
- HUNK (hormonally up-regulated Neu-associated kinase)
- IER3 (immediate early response 3)
- IFT74 (intraflagellar transport 74)
- IGHM (immunoglobulin heavy constant mu)
- JMJD7 (jumonji domain containing 7)
- KDM4A (lysine demethylase 4A)
- KRT16 (keratin 16)
- MARS1 (methionyl-tRNA synthetase 1)
- MEAK7 (MTOR associated protein MEAK7)
- MYCBP2 (MYC binding protein 2)
- NPHS1 (NPHS1 adhesion molecule, nephrin)
- NPHS2 (NPHS2 stomatin family member, podocin)
- NRXN2 (neurexin 2)
- OXCT1 (3-oxoacid CoA-transferase 1)
- PHC1 (polyhomeotic homolog 1)
- PTPN6 (protein tyrosine phosphatase non-receptor type 6)
- RPAP1 (RNA polymerase II associated protein 1)
- TBX10 (T-box transcription factor 10)
- TEAD3 (TEA domain transcription factor 3)
- TESK1 (testis associated actin remodelling kinase 1)
- TP53BP1 (tumor protein p53 binding protein 1)
- TRIM13 (tripartite motif containing 13)
- WASF3 (WASP family member 3)
- ZNF821 (zinc finger protein 821)

Down-regulated or lower (57):
CCL5, DPT, ARHGAP25, DEPDC5, LINC01565, CACNB1, CBS, FOSL1, IPO13, SCRN1, DDX10, CCL18, ZSCAN18, EIF4E2, DNASE1L2, H4C4, MBOAT7, EIF2B3, EHMT1, HDAC6, CPSF7, CLN8, CEP131, HLA-DMA, CEP72,
GINS4, SH3BP5, HCN2, SPEN, ACKR1, FGA, CDKN1A, RUVBL1, SMNDC1, ZSCAN2, CHD8, ACSBG1, DTNB, RAC2, RRP8, TCERG1, NCK2, GYPB, FGF5, CAPN10, ARL4A, MRPL19, FDFT1, CA4, PIGB,
DSN1, ASIC2, CTBP2, ATG12, GP2, CDC42EP2, FAM149B1
